STK17A knockdown 96h HT29
Homo sapiens, Enrichr library L1000 Kinase and GPCR Perturbations

Set type: genes differentially expressed after knockdown, knockout, mutation or overexpression of the named gene
Resource: https://clue.io/

Up-regulated or higher (300):
ABCD1, ABCF2, ABL2, ADAMTS8, ADARB2, ADGRE3, AFF3, ALG6, ALX3, ANGEL2, ANKRD40CL, ANXA2P1, AP4S1, ARK2N, ARR3, ASMT, ATAD3A, ATF5, ATP8B3, ATPAF2, ATXN7L1, B3GAT3, BEST1, BMP10, BMP3,
BMP5, BORCS6, BRF1, BTBD7, BTRC, C14ORF56, C14orf93, C6orf47, CACNA1B, CACNA1G, CACNA1I, CALM2, CBFA2T2, CCDC88A, CCL17, CCL27, CD209, CD226, CD4, CDC14A, CDK5RAP1, CDKL5, CDKN1A, CEBPB, CENPA,
CENPO, CEP250, CFAP410, CHML, CHMP6, CHRNA10, CLTA, CMKLR1, COL13A1, CORO7, CPSF4, CREBBP, CROCC, CUL5, CXCR5, CYP2U1, DAB1, DDX28, DIMT1, DLGAP4, DLX6, DNAJC28, DNPEP, DPF1, DPY19L1P1,
DSTYK, DUS2, DVL2, DYM, E2F4, EFNA2, ELAC1, ELF4, ELOA2, EPM2A, ERC2-IT1, ETV7, EVI5, EXOC6B, F2RL2, FAM114A2, FAM89B, FBXO42, FGF22, FKBPL, FLJ13224, FMNL1, FSCN2, FXR2, GAD2,
GADD45GIP1, GCM1, GCNT4, GEMIN4, GEMIN6, GFER, GIPR, GNAT1, GOLGA8G, GOLT1B, GPATCH3, GPR63, GRIP1, GRM1, GRM7, GUCA1B, HCRTR1, IFT46, IKBKG, IKZF1, IL1RAPL1, IL23A, IL3, IL4, INO80D,
INTS15, INTS5, IP6K1, ITPKC, JAK3, KAT8, KCNAB3, KCNC2, KIAA0509, KIF24, KISS1, KLHL22, KRT8, KRTAP1-3, LGALS14, LIMD2, LINC01963, LINC02249, LOC100131532, LOC254896, LOC284244, LOC79999, LRP2BP, LRRN2, LY6G5C,
LYZL6, MAP6D1, MAPK8IP3, MC1R, MC3R, MED25, MEGF6, MKRN3, MMP26, MMP27, MRPL24, MRPS12, MTMR10, MTMR8, MYEF2, MYH13, NAALADL1, NAGA, NCF4, NDST4, NEURL1, NEUROD6, NIF3L1, NOL10, NPAS3,
NRF1, NSMAF, NSUN7, OGG1, OTUD7B, OXCT1, PAK4, PAPOLG, PBOV1, PCDHB6, PDCD1LG2, PDCD2, PDE6A, PDGFB, PDIA2, PES1, PFDN1, PIGC, PKIG, PLAAT2, POLR1C, PPARD, PRAMEF12, PRDM13, PRDM9,
PREPL, PRKCG, PTGS2, PUM1, PVT1, PYGO1, RABEP2, RAPGEF2, RASAL2, RASGRF1, RCE1, REM1, RGS14, RHEB, RIPPLY3, RPIA, RPL30, RPL37, RPS2, RPS23, RPS27A, RPS28, RPS3A, SAYSD1, SCAND1,
SDHB, SEMA3D, SENP3, SGPL1, SH2B1, SIGLEC8, SIRT1, SIRT2, SIRT3, SLC19A4P, SLC25A14, SLC25A4, SLC35F6, SLC49A3, SLC52A1, SMAD4, SMAD5-AS1, SPDEF, SPEF1, SPP1, SQSTM1, SSR2, ST8SIA2, STK10, SYT5,
TAB1, TACR1, TBC1D29P, TBKBP1, TBX1, TBX10, TCP10L, TEDAR, TET3, TFAP4, THAP11, THAP3, TLCD3A, TMEM11, TMEM144, TMPRSS5, TNN, TONSL, TOP3A, TP53AIP1, TPSD1, TRAFD1, TRDMT1, TRIM48, TRPC3,
UBE2D1, UBE2D4, UGDH, VPS39, WDR25, WDR74, WNT3, WRAP53, YY2, ZBTB14, ZBTB22, ZBTB44, ZFPL1, ZIC4, ZKSCAN3, ZNF124, ZNF174, ZNF212, ZNF3, ZNF358, ZNF446, ZNF473, ZNF639, ZNF688, ZPR1P1

Down-regulated or lower (300):
ZNF507 SNCG SCTR EDRF1 DNASE2B OR3A2 INHBC SLC14A2 RPLP1 ULK4 ZSCAN2 OPN1SW OR1E1 MAPK4 SSX7 ZNF208 EPHA1 THPO HS3ST3B1 PARP16 USH2A TEX28 ERCC4 LDLR AKR7A3
PRIM1 TCF25 CST8 ZPBP CHRM2 PAX1 RUNX2 LOC647070 MPL PPP2R2B GPR32 MBD2 CT62 RPS13 TIMM10B LOC92249 NPY2R SLC6A9 KIT GNRHR TAAR2 OR7C1 PRKACG ADAM3A FOXN3
HDAC6 RPL13 PCDHGB5 RFC1 FHL5 VENTXP1 COQ6 GAST SERPINA3 PIWIL2 TCL6 TRHR SMIM2 CFAP44 TP53BP1 MALT1 CYLC2 ABCC9 KIAA0319L MTNR1A LOC100507009 STEAP4 GHRHR FBXO22 SLC22A8
NR2C1 HYDIN MYCNOS ATXN2 NXF2 CRACDL PIWIL1 AKIRIN2-AS1 ADAM18 KLHL28 GPR50 FAM224A TDRD1 SLC28A2 SMPD1 CD28 RGSL1 PROZ RPS2P45 C22orf46P CTSD ADAM2 TAAR3P KHDC4 KCNH1
PPP1R2C PPP2R5A ZNF696 NPHP4 MCM3 TFDP3 LCOR SLC2A4 TMT1A NR2C2 RSRC2 TUBA8 RBMXL2 RGS6 LINC00837 PPIA NUDT9 DIAPH3 IFRD2 FAXDC2 CTAGE1 CASR VIPR2 NDUFA5 SSTR1
ITGB3 KLHL29 HYAL4 SLC39A9 NPAT TAS2R16 NUDT7 SLC22A13 TNNI3K HCG4B RREB1 CNTN6 PPP1R12B CYP4F8 TBL1Y MRC2 ADCY10 SPG21 OR2B2 OR2H1 NUP214 GCGR AQP2 CFL1 DBT
TSC22D2 FAM124B SAG CYLC1 ACSL6 PRPF38B SLC24A1 HR44 TUBGCP2 RDH16 GP6 RPL7A PRX HECW1 BRAF OR52A1 KRT19P2 ATXN8OS CABP5 LPAL2 MAP3K9 MYH15 SERPINA10 BTG4 MST1L
NAB2 RPL23A DOP1B LINC01558 TRAPPC9 ADAM5 DRICH1 MAFK DERA LIPC SMARCAL1 RPS10 EPN3 PRPS1L1 SLC5A7 ACVR1B EIF3A CIITA H2BC11 NPHS2 CEP41 ETV1 DNAH9 USP22 TAF1
CRHR2 OR7E24 WRNIP1 POFUT2 CD58 GTPBP1 AAK1 HBP1 BMP6 DPYSL4 LOC100130331 CHRD TRIM66 LCAT ZNF197 XPNPEP3 CYP4A22 UBQLN3 GABRQ NPHP1 MC5R PPARA GJB3 CEACAM4 PML
NPBWR2 PHAF1 TIMELESS CSNK1G1 NCLN NACA MINDY2 EEF1A1 RPN1 LMTK2 GFM1 GOLGA6A H3C1 ACTG1 SPAM1 TRPM3 WNT8B S1PR2 EFCAB14 ERBB3 ZNF609 RIC3 PRDM5 DDX27 PSG11
CYP3A43 RBP3 ARFGEF2 SARDH CYP4A11 LDHAL6B CHRNB3 FN3K TTC22 PTPN1 ACTL7B ZNF343 PWP1 OR3A1 PTGER3 OR5I1 PDE11A RRP8 FOXN3-AS2 HMGB1 SLC22A6 ZHX3 CAPN11 FHL2 ID2B
INPP1 KIF25 FSHR OR1D2 ZNF493 SPN SART3 ANKH WASHC4 NYX PREX2 TUBGCP4 NSD1 TTPA KIAA0087 RPL32 ASB4 GSN-AS1 CDS1 TPT1 COL4A4 EMX1 CCZ1 INPP5B IMMT
